Organism: Mus musculus (genes given as human orthologs)
Source: Harmonizome dataset GEO Signatures of Differentially Expressed Genes for Gene Perturbations
Set type: gene perturbation
Association: gene-gene associations by differential expression of gene A following perturbation of gene B
Measurement: gene expression by microarray

Increased expression (237):
LTB TST CRELD2 CRYBG1 MAFF HDGFL2 MYH3 IFIT1B PIK3R4 GBP4 H3C8 FHL2 FAU HPDL CD274 AATF BMX ANO4 MYL2 CYP4F8 VAC14 BLNK KCNAB1 OAS2 AMOT
HOMER2 PADI2 FZD9 GSTM1 ARRDC2 RHEB CYP2F1 IFIT3 PPARD SYTL4 SF3B6 GPR27 AKAP10 RSAD2 RIPK3 CATSPER3 POLR3B RAB3C IRF7 BABAM2 GNA15 GBP7 GRPR KNG1 NAP1L4
PARP14 CENPK RPLP0 DNAJB11 SCN5A TTC38 ABCB8 NDUFS6 PAK1 PPP1R1A PLPPR4 PRKCD PLAC8 MAP2K5 NDRG4 PRG3 PHACTR2 GSTM4 TNFAIP2 AQP4 RP9 ROCK2 SLC14A1 TBC1D17 ALDH1L1
ERMARD PPARA TOGARAM2 LDHB SLC2A1 GBP6 PLIN3 SLAMF8 PPP2CA RPL13A PDLIM1 TPM3 COL7A1 KHDRBS3 KLF15 AKAP13 RASAL1 UAP1 GREM2 BSND ZNF76 MYOM3 MYL6 ISLR SOD3
ADGRG2 ANKRD2 MYBPH POLR3D SLC17A6 LGALS4 NDUFB11 MAMDC4 DCXR TCEAL7 MRPL33 GPATCH2 POT1 IP6K2 ROGDI POLE RPS19 TCEAL8 LY9 BRI3BP RNASEH2A SPG11 MYH7 AGRP GABRA2
KAZALD1 ATP2A2 FXYD6 EXOC3L2 CNTNAP2 HACD4 DDT GLO1 CERS1 GRM3 POU6F1 CDC45 IFI44 MTHFD2 SLC2A8 CAPRIN2 SNRPD1 TAMM41 RTP4 SIRPB1 TNNT1 GBP2 ITGA5 GLS SLC23A1
LMOD1 OR10A4 RPLP2 MED10 SMPD5 VANGL2 IFIH1 UVSSA PSMD13 PITX2 NRSN1 KLK3 FASN PLA2G5 DOCK3 PRSS55 FOXI1 ADHFE1 MYH2 GOLGA7B OAS1 DMPK PEX7 SELENBP1 TBC1D4
ZHX2 ZNF385A SYTL2 TGIF2 NAE1 GSN RWDD4 H4C9 ALB ZDHHC23 PWP1 CASR CPSF4 TRMT6 SMPD1 LRTM2 EGLN3 LAMA1 LGALS3BP FGFBP1 NEUROD1 NUAK1 RPL18A CD40LG DCP2
NLRP3 UBAC1 EPM2AIP1 NLRC5 SYK TRPA1 SYTL1 IL21 LRRC19 HTRA4 GAL IRGM PCNA PTGDS USP18 NEU2 GCDH VPS29 KCNMA1 STAT1 BRD9 TCEAL9 SHMT1 MBOAT2 DNPH1
GPT PHF11 SEC11C SIGLEC8 HMOX1 ZBTB21 TMA16 LACTBL1 RPL27 DSC1 IFIT2 NCKIPSD

Decreased expression (231):
ABCC5, ADCYAP1, ADIPOQ, AKR1A1, ALAS1, AMHR2, ANGPTL4, ANKRD1, ANKRD7, ANXA7, AOC3, AP5Z1, APLNR, APOH, APOOL, B3GNT2, BAHD1, BBS5, BCL2, BMPR1B, BMS1, C1QTNF7, CABLES2, CATSPER1, CCDC71L,
CCN1, CCNG2, CD14, CD1D, CD68, CD72, CDC42BPG, CEACAM20, CHRDL2, CIMIP2A, CLDN5, CLPP, CLPTM1L, CNBD2, CNPY2, COL24A1, CPNE2, CPSF4L, CRLF2, CSRP2, CTNND2, CYP39A1, DBF4, DCAF17, DENND2C,
DISP1, DOCK11, DRC4, DUSP14, DYNLT2, EDA2R, EDC4, EEF1A1, EGFR, EGR1, EIF4G1, ELL2, EML5, EMP1, ENPEP, FAM229B, FBLN7, FBP1, FMNL2, FMOD, FNIP2, FOLR1, FZD10, GADL1, GALNT7,
GAN, GAPDH, GARS1, GJB2, GPATCH1, GPNMB, GPR132, GPR15, GSG1, GTPBP8, HDAC6, HESX1, HIP1, HLX, HMGB4, HOOK2, HOXA9, HP, IL1R1, INAFM1, IP6K1, IPCEF1, IRAK2, IRF2BP2, IRF5,
ITGA1, KATNAL1, KCNC2, KCNG4, KCNJ6, KCTD7, KIF26A, KIF5A, KIT, KLF10, LDHC, LEP, LMO1, LOC100129361, LONRF3, LPAR6, LURAP1L, MAL2, MCM9, MDFIC, MED1, METTL15, MFAP4, MFHAS1, MGAT4B,
MTPAP, MUSTN1, MYC, MYO5A, MYO9B, NAALAD2, NCOA2, NEGR1, NFX1, NHLH1, NMB, NNMT, NUDT14, ODAM, OFD1, OTUB2, PAG1, PANX1, PCOLCE, PDCD11, PDCD6, PFKFB2, PFKFB3, PGAM5, PHYKPL,
PIGF, PIM1, PKP2, PLA2G2C, PLAAT1, PLCL1, PLCZ1, PLEKHA3, PLEKHB2, PLSCR3, PNLIPRP1, POLG, PSMB7, RAB13, RAB40B, RALYL, RASSF5, RBFOX1, RBL1, RELB, RHCG, RIMBP2, RNF185, ROPN1L, RPL11,
RPS12, RRAD, RRP7A, RSPO3, S100A4, SAMTOR, SCGN, SDF4, SEC24D, SERPINB1, SERPINF2, SGCD, SHANK3, SLC12A5, SLC15A5, SLC25A30, SLC25A36, SLC30A2, SLC4A10, SMARCD2, SNCG, SNX32, SNX8, SPAG7, STARD6,
STRC, STXBP2, SYMPK, TCEA2, TGFA, THBS4, TIMM10B, TLE1, TMEM17, TMEM232, TMEM37, TMEM45B, TNMD, TRIM9, TSNAX, TSPAN6, TTLL12, TUBA3E, TXNIP, UCP3, WNT2, WRNIP1, XYLT2, ZBTB1, ZNF146,
ZNF267, ZNF319, ZNF335, ZNF354A, ZNF354B, ZNF566

Set: CLPP_KO_GSE40207_380_mouse_muscle
Study: GSE40207
Link: http://www.ncbi.nlm.nih.gov/geo/query/acc.cgi?acc=GSE40207
